CRCGN015_MCF10A_48H:I23
Homo sapiens, Harmonizome dataset Carcinogenome Chemical Perturbation Carcinogenicity Signatures

tryptophan 33.66 um perturbation at 48 h in MCF10A (Carcinogenome)

Set type: small molecule perturbation
Association: gene-small molecule perturbation associations by differential expression of gene following small molecule perturbation
Measurement: gene expression by L1000 assay

Increased expression (11):
- COQ8A (coenzyme Q8A)
- TIPARP (TCDD inducible poly(ADP-ribose) polymerase)
- RRS1 (regulator of ribosome synthesis 1)
- ABCC5 (ATP binding cassette subfamily C member 5)
- BMP4 (bone morphogenetic protein 4)
- USP7 (ubiquitin specific peptidase 7)
- POLG2 (DNA polymerase gamma 2, accessory subunit)
- SNX11 (sorting nexin 11)
- IPO13 (importin 13)
- IER3 (immediate early response 3)
- TSEN2 (tRNA splicing endonuclease subunit 2)

Decreased expression (6):
- VIM (vimentin)
- IGFBP7 (insulin like growth factor binding protein 7)
- ANKRD10 (ankyrin repeat domain 10)
- ARHGAP1 (Rho GTPase activating protein 1)
- HERPUD1 (homocysteine inducible ER protein with ubiquitin like domain 1)
- TCEAL4 (transcription elongation factor A like 4)
